LJP007 HEPG2 24H-AZ-628-0.37
Homo sapiens, Enrichr library LINCS L1000 Chem Pert

Set type: genes differentially expressed after treatment with a drug or compound
Resource: https://clue.io/

Up-regulated or higher (63):
ADH6 PDZK1IP1 FGG BEX1 TMSB15A ELP1 BMP2 CDKN2C FADS1 MSMO1 CDK19 NR1D2 SHC1 MINDY1 WEE1 ORM1 MTMR11 PAH LMO2 E2F2 TMT1A ROBO1 WNT5A GLUL TDO2
APOB RET ITIH2 BBOX1 GRIA2 KANK1 FABP1 ACAA1 SYNE2 XIST EAPP ERBB2 AGT SOX11 APLP2 YPEL5 CSRP2 SPTSSA PDZK1 APOC3 PRDX2 TXNL4B FGA PCK1 SULT1A1
GREM1 AFP HMOX1 HMGCS1 CFB APOM EHD3 VAT1 SERPINA1 CEBPA MDK NIPSNAP1 HLA-B

Down-regulated or lower (60):
FUT8, PDGFRA, CYP1B1, TFRC, LDHB, CCN1, BAD, CEMIP2, CCNB1, KRT18, JCHAIN, THBS1, COL10A1, TFF3, SLC35B1, PHLDA1, IGFBP4, ALOX5, EPHA3, PNO1, COMP, PNP, FOSL1, SLC5A6, CCN2,
IGF1, AREG, PTGDS, PRELP, ITGB5, IGHM, TIMP3, APOD, OLFM4, EVI2A, DUSP6, ATP1B3, ANXA3, GSTM3, ALDH1A3, LUM, NOLC1, CYTL1, DUSP5, DCN, PTGER2, ENC1, LAPTM4B, TM4SF1, KRT19,
LPAR1, PDLIM5, PGAM1, ABCE1, GRWD1, COL6A3, TAGLN, CILP, IER3, NR2F2
